Organism: Homo sapiens
Source: Enrichr library LINCS L1000 Chem Pert
Set type: genes differentially expressed after treatment with a drug or compound
Resource: https://clue.io/

Up-regulated or higher (94):
- AFF1 (ALF transcription elongation factor 1)
- AK2 (adenylate kinase 2)
- ALDOA (aldolase, fructose-bisphosphate A)
- AOX1 (aldehyde oxidase 1)
- AP2B1 (adaptor related protein complex 2 subunit beta 1)
- APOBEC3A (apolipoprotein B mRNA editing enzyme catalytic subunit 3A)
- APOBEC3B (apolipoprotein B mRNA editing enzyme catalytic subunit 3B)
- ASS1 (argininosuccinate synthase 1)
- ATP8B2 (ATPase phospholipid transporting 8B2)
- BCL7C (BAF chromatin remodeling complex subunit BCL7C)
- C2CD2L (C2CD2 like)
- CAPG (capping actin protein, gelsolin like)
- CASP1 (caspase 1)
- CCND2 (cyclin D2)
- CEP104 (centrosomal protein 104)
- CGREF1 (cell growth regulator with EF-hand domain 1)
- CH25H (cholesterol 25-hydroxylase)
- CLEC1B (C-type lectin domain family 1 member B)
- CNNM3 (cyclin and CBS domain divalent metal cation transport mediator 3)
- COX7C (cytochrome c oxidase subunit 7C)
- CPA1 (carboxypeptidase A1)
- CPA2 (carboxypeptidase A2)
- CPOX (coproporphyrinogen oxidase)
- CYP1A2 (cytochrome P450 family 1 subfamily A member 2)
- DCAF11 (DDB1 and CUL4 associated factor 11)
- DCSTAMP (dendrocyte expressed seven transmembrane protein)
- DNASE1L2 (deoxyribonuclease 1 like 2)
- DYRK2 (dual specificity tyrosine phosphorylation regulated kinase 2)
- ENDOU (endonuclease, poly(U) specific)
- FPGS (folylpolyglutamate synthase)
- GPRASP3 (G protein-coupled receptor associated sorting protein family member 3)
- GRIN1 (glutamate ionotropic receptor NMDA type subunit 1)
- HNRNPA3 (heterogeneous nuclear ribonucleoprotein A3)
- IFT81 (intraflagellar transport 81)
- IGFALS (insulin like growth factor binding protein acid labile subunit)
- IGSF3 (immunoglobulin superfamily member 3)
- IL12A (interleukin 12A)
- IL16 (interleukin 16)
- IQCC (IQ motif containing C)
- ITGA1 (integrin subunit alpha 1)
- ITGA10 (integrin subunit alpha 10)
- ITGA2B (integrin subunit alpha 2b)
- ITPK1 (inositol-tetrakisphosphate 1-kinase)
- JAG1 (jagged canonical Notch ligand 1)
- JAK3 (Janus kinase 3)
- KAT8 (lysine acetyltransferase 8)
- KCNQ1 (potassium voltage-gated channel subfamily Q member 1)
- KDM4A (lysine demethylase 4A)
- L1CAM (L1 cell adhesion molecule)
- LETM1 (leucine zipper and EF-hand containing transmembrane protein 1)
- LHCGR (luteinizing hormone/choriogonadotropin receptor)
- LILRB3 (leukocyte immunoglobulin like receptor B3)
- LOX (lysyl oxidase)
- MFNG (MFNG O-fucosylpeptide 3-beta-N-acetylglucosaminyltransferase)
- MRPL24 (mitochondrial ribosomal protein L24)
- NABP2 (nucleic acid binding protein 2)
- NOX4 (NADPH oxidase 4)
- NPAS1 (neuronal PAS domain protein 1)
- NPAT (nuclear protein, coactivator of histone transcription)
- NPDC1 (neural proliferation, differentiation and control 1)
- NRXN3 (neurexin 3)
- NUDT7 (nudix hydrolase 7)
- OGT (O-linked N-acetylglucosamine (GlcNAc) transferase)
- PAGR1 (PAXIP1 associated glutamate rich protein 1)
- PARD3 (par-3 family cell polarity regulator)
- PHC1 (polyhomeotic homolog 1)
- PIP4K2A (phosphatidylinositol-5-phosphate 4-kinase type 2 alpha)
- PLXNB2 (plexin B2)
- PPFIBP2 (PPFIB scaffold protein 2)
- PPP3R1 (protein phosphatase 3 regulatory subunit B, alpha)
- PRKCI (protein kinase C iota)
- PRR16 (proline rich 16)
- PSEN1 (presenilin 1)
- PSG3 (pregnancy specific beta-1-glycoprotein 3)
- PTMA (prothymosin alpha)
- RBM42 (RNA binding motif protein 42)
- SEC23A (SEC23 homolog A, COPII component)
- SIGLEC8 (sialic acid binding Ig like lectin 8)
- SPICE1 (spindle and centriole associated protein 1)
- ST8SIA3 (ST8 alpha-N-acetyl-neuraminide alpha-2,8-sialyltransferase 3)
- STAMBP (STAM binding protein)
- TANK (TRAF family member associated NFKB activator)
- TAPBPL (TAP binding protein like)
- TCP11L1 (t-complex 11 like 1)
- TG (thyroglobulin)
- TGM2 (transglutaminase 2)
- TPI1 (triosephosphate isomerase 1)
- TSPAN6 (tetraspanin 6)
- ULK2 (unc-51 like autophagy activating kinase 2)
- WFDC8 (WAP four-disulfide core domain 8)
- ZNF706 (zinc finger protein 706)
- ZNF821 (zinc finger protein 821)
- ZNF83 (zinc finger protein 83)
- ZNF862 (zinc finger protein 862)

Down-regulated or lower (131):
- ABCA5 (ATP binding cassette subfamily A member 5)
- ABCA6 (ATP binding cassette subfamily A member 6)
- ABCD2 (ATP binding cassette subfamily D member 2)
- ACAP1 (ArfGAP with coiled-coil, ankyrin repeat and PH domains 1)
- ACTB (actin beta)
- ADM (adrenomedullin)
- AK2 (adenylate kinase 2)
- ANGPTL2 (angiopoietin like 2)
- ANKRA2 (ankyrin repeat family A member 2)
- AP1M2 (adaptor related protein complex 1 subunit mu 2)
- AP3S2 (adaptor related protein complex 3 subunit sigma 2)
- APOC2 (apolipoprotein C2)
- ARHGAP25 (Rho GTPase activating protein 25)
- ARHGAP28 (Rho GTPase activating protein 28)
- ARID4A (AT-rich interaction domain 4A)
- ARID5B (AT-rich interaction domain 5B)
- ARIH2 (ariadne RBR E3 ubiquitin protein ligase 2)
- ARL4D (ARF like GTPase 4D)
- ARPC2 (actin related protein 2/3 complex subunit 2)
- ASB1 (ankyrin repeat and SOCS box containing 1)
- ASMT (acetylserotonin O-methyltransferase)
- ASPN (asporin)
- ATP6V1D (ATPase H+ transporting V1 subunit D)
- BABAM2 (BRISC and BRCA1 A complex member 2)
- BCLAF1 (BCL2 associated transcription factor 1)
- BHMT (betaine--homocysteine S-methyltransferase)
- BLOC1S1 (biogenesis of lysosomal organelles complex 1 subunit 1)
- BRD4 (bromodomain containing 4)
- BTG3 (BTG anti-proliferation factor 3)
- BUB1 (BUB1 mitotic checkpoint serine/threonine kinase)
- CA12 (carbonic anhydrase 12)
- CACNB1 (calcium voltage-gated channel auxiliary subunit beta 1)
- CACNG4 (calcium voltage-gated channel auxiliary subunit gamma 4)
- CALM1 (calmodulin 1)
- CALU (calumenin)
- CARMIL1 (capping protein regulator and myosin 1 linker 1)
- CASP3 (caspase 3)
- CCHCR1 (coiled-coil alpha-helical rod protein 1)
- CCL5 (C-C motif chemokine ligand 5)
- CCR9 (C-C motif chemokine receptor 9)
- CEACAM5 (CEA cell adhesion molecule 5)
- CEP83 (centrosomal protein 83)
- CEP85 (centrosomal protein 85)
- CHD7 (chromodomain helicase DNA binding protein 7)
- CHRNG (cholinergic receptor nicotinic gamma subunit)
- COPS7A (COP9 signalosome subunit 7A)
- CREB3L1 (cAMP responsive element binding protein 3 like 1)
- CREBBP (CREB binding lysine acetyltransferase)
- CROCC (ciliary rootlet coiled-coil, rootletin)
- CSH1 (chorionic somatomammotropin hormone 1)
- CSTF1 (cleavage stimulation factor subunit 1)
- CSTF2T (cleavage stimulation factor subunit 2 tau variant)
- CYLD (CYLD lysine 63 deubiquitinase)
- DAB1 (DAB adaptor protein 1)
- DAG1 (dystroglycan 1)
- DDX3X (DEAD-box helicase 3 X-linked)
- DENND1C (DENN domain containing 1C)
- DEPDC5 (DEP domain containing 5, GATOR1 subcomplex subunit)
- DLGAP4 (DLG associated protein 4)
- DMAC2L (distal membrane arm assembly component 2 like)
- DNAI2 (dynein axonemal intermediate chain 2)
- DTNB (dystrobrevin beta)
- DYNC2LI1 (dynein cytoplasmic 2 light intermediate chain 1)
- EED (embryonic ectoderm development)
- EGFR (epidermal growth factor receptor)
- EGR4 (early growth response 4)
- EHMT1 (euchromatic histone lysine methyltransferase 1)
- ELF5 (E74 like ETS transcription factor 5)
- EML3 (EMAP like 3)
- EML4 (EMAP like 4)
- EXO5 (exonuclease 5)
- FAM162A (family with sequence similarity 162 member A)
- FAM163A (family with sequence similarity 163 member A)
- FBXL12 (F-box and leucine rich repeat protein 12)
- FDFT1 (farnesyl-diphosphate farnesyltransferase 1)
- FFAR3 (free fatty acid receptor 3)
- G3BP1 (G3BP stress granule assembly factor 1)
- GAS2 (growth arrest specific 2)
- GET1 (guided entry of tail-anchored proteins factor 1)
- GINS4 (GINS complex subunit 4)
- GLP2R (glucagon like peptide 2 receptor)
- GNL3L (G protein nucleolar 3 like)
- GPX7 (glutathione peroxidase 7)
- HEBP1 (heme binding protein 1)
- HEG1 (heart development protein with EGF like domains 1)
- HLA-DMA (major histocompatibility complex, class II, DM alpha)
- HLTF (helicase like transcription factor)
- HOMER2 (homer scaffold protein 2)
- HOXA2 (homeobox A2)
- HROB (homologous recombination factor with OB-fold)
- HSD17B11 (hydroxysteroid 17-beta dehydrogenase 11)
- ICAM1 (intercellular adhesion molecule 1)
- JPT2 (Jupiter microtubule associated homolog 2)
- KAT6A (lysine acetyltransferase 6A)
- KHDC4 (KH domain containing 4, pre-mRNA splicing factor)
- KIF14 (kinesin family member 14)
- KLHL21 (kelch like family member 21)
- LAGE3 (L antigen family member 3)
- MAP2K5 (mitogen-activated protein kinase kinase 5)
- MAPKAPK2 (MAPK activated protein kinase 2)
- MNAT1 (MNAT1 component of CDK activating kinase)
- MUC1 (mucin 1, cell surface associated)
- NNT (nicotinamide nucleotide transhydrogenase)
- NOTCH1 (notch receptor 1)
- NUS1P3 (NUS1 pseudogene 3)
- PHKG2 (phosphorylase kinase catalytic subunit gamma 2)
- PSPH (phosphoserine phosphatase)
- PTPN1 (protein tyrosine phosphatase non-receptor type 1)
- RALA (RAS like proto-oncogene A)
- RECK (reversion inducing cysteine rich protein with kazal motifs)
- REX1BD (required for excision 1-B domain containing)
- RITA1 (RBPJ interacting and tubulin associated 1)
- RNPS1 (RNA binding protein with serine rich domain 1)
- RPN1 (ribophorin I)
- SDHB (succinate dehydrogenase complex iron sulfur subunit B)
- SH3BP5 (SH3 domain binding protein 5)
- SKIC2 (SKI2 subunit of superkiller complex)
- SLC25A14 (solute carrier family 25 member 14)
- SMNDC1 (survival motor neuron domain containing 1)
- SOX11 (SRY-box transcription factor 11)
- SQOR (sulfide quinone oxidoreductase)
- STAT5B (signal transducer and activator of transcription 5B)
- TBC1D9B (TBC1 domain family member 9B)
- TBP (TATA-box binding protein)
- TCERG1 (transcription elongation regulator 1)
- TFDP1 (transcription factor Dp-1)
- TMCO1 (transmembrane and coiled-coil domains 1)
- TP53BP1 (tumor protein p53 binding protein 1)
- TRAM2 (translocation associated membrane protein 2)
- VPS28 (VPS28 subunit of ESCRT-I)
- ZNF586 (zinc finger protein 586)

Set: CPC003 HA1E 6H-doxorubicin hydrochloride-10.0
